# CPC015 A375 6H-flurandrenolide-10.0

Organism: Homo sapiens
Source: Enrichr library LINCS L1000 Chem Pert
Set type: genes differentially expressed after treatment with a drug or compound
Resource: https://clue.io/

Up-regulated or higher (60):
ABI2 ACTL7A ACVR1B ADH5 APBA1 APOOL ARIH1 ATXN2L BMP10 BRD3OS C1orf35 CALCRL CALM1 CDK18 CLDN15 CLN8 COPS7B COPS8 CYP2E1 CYP51A1 DKK3 DMWD DNMT1 DYNC1LI2 EPOR
ERG28 GCLC HUNK HUS1 IL17RC ITCH KDM3A KLHL26 KPNB1 MAPKBP1 MARS1 NPEPL1 NRG1 OR10J1 PAX8 PCM1 PIGF POU3F2 PPP1R14B RAD50 RPA1 SFRP1 SGF29 SLC14A2 TBC1D1
TEX10 TIMM9 TNFRSF25 TOX4 TRAM2 UBR7 ZNF10 ZNF365 ZNF821 ZNF83

Down-regulated or lower (37):
- STAMBP (STAM binding protein)
- CARMIL1 (capping protein regulator and myosin 1 linker 1)
- BIRC3 (baculoviral IAP repeat containing 3)
- ZSCAN16 (zinc finger and SCAN domain containing 16)
- DCAF13 (DDB1 and CUL4 associated factor 13)
- DSCR4 (Down syndrome critical region 4)
- ADM (adrenomedullin)
- HDGFL3 (HDGF like 3)
- ZYX (zyxin)
- ZNHIT3 (zinc finger HIT-type containing 3)
- ZSCAN12 (zinc finger and SCAN domain containing 12)
- NMT1 (N-myristoyltransferase 1)
- ACTL8 (actin like 8)
- ARHGAP25 (Rho GTPase activating protein 25)
- DLGAP1 (DLG associated protein 1)
- MFNG (MFNG O-fucosylpeptide 3-beta-N-acetylglucosaminyltransferase)
- ZPBP (zona pellucida binding protein)
- ZNHIT6 (zinc finger HIT-type containing 6)
- C6orf47 (chromosome 6 open reading frame 47)
- CDK1 (cyclin dependent kinase 1)
- CCDC92 (coiled-coil domain containing 92)
- HGD (homogentisate 1,2-dioxygenase)
- ACTL6B (actin like 6B)
- ZZEF1 (zinc finger ZZ-type and EF-hand domain containing 1)
- ACO2 (aconitase 2)
- CCHCR1 (coiled-coil alpha-helical rod protein 1)
- CALM1 (calmodulin 1)
- BABAM2 (BRISC and BRCA1 A complex member 2)
- ZNF79 (zinc finger protein 79)
- FOXG1 (forkhead box G1)
- ATP2A3 (ATPase sarcoplasmic/endoplasmic reticulum Ca2+ transporting 3)
- TMEM144 (transmembrane protein 144)
- CCL18 (C-C motif chemokine ligand 18)
- ZNF783 (zinc finger protein 783)
- USP22 (ubiquitin specific peptidase 22)
- ZNHIT2 (zinc finger HIT-type containing 2)
- AURKA (aurora kinase A)
